CPC013 A375 6H-BRD-K41925105-10.0
Homo sapiens, Enrichr library LINCS L1000 Chem Pert

Set type: genes differentially expressed after treatment with a drug or compound
Resource: https://clue.io/

Up-regulated or higher (116):
- TAF1A (TATA-box binding protein associated factor, RNA polymerase I subunit A)
- REEP5 (receptor accessory protein 5)
- ADH5 (alcohol dehydrogenase 5 (class III), chi polypeptide)
- EPOR (erythropoietin receptor)
- STXBP2 (syntaxin binding protein 2)
- AP3S2 (adaptor related protein complex 3 subunit sigma 2)
- COPZ2 (coat protein complex I subunit zeta 2)
- PTK2B (protein tyrosine kinase 2 beta)
- BTBD7 (BTB domain containing 7)
- ZNF839 (zinc finger protein 839)
- DMWD (DM1 locus, WD repeat containing)
- ZNRF4 (zinc and ring finger 4)
- C11orf71 (chromosome 11 open reading frame 71)
- FOXC2 (forkhead box C2)
- BATF (basic leucine zipper ATF-like transcription factor)
- DICER1 (dicer 1, ribonuclease III)
- FBXL12 (F-box and leucine rich repeat protein 12)
- DPM2 (dolichyl-phosphate mannosyltransferase subunit 2, regulatory)
- POLG2 (DNA polymerase gamma 2, accessory subunit)
- AK2 (adenylate kinase 2)
- NREP (neuronal regeneration related protein)
- NPHP4 (nephrocystin 4)
- ZNF586 (zinc finger protein 586)
- DDR1 (discoidin domain receptor tyrosine kinase 1)
- TAF4 (TATA-box binding protein associated factor 4)
- EZH2 (enhancer of zeste 2 polycomb repressive complex 2 subunit)
- KIF5C (kinesin family member 5C)
- ZRSR2 (zinc finger CCCH-type, RNA binding motif and serine/arginine rich 2)
- ERAP1 (endoplasmic reticulum aminopeptidase 1)
- AASS (aminoadipate-semialdehyde synthase)
- ANGPT2 (angiopoietin 2)
- PRCP (prolylcarboxypeptidase)
- CSNK1G1 (casein kinase 1 gamma 1)
- EHD2 (EH domain containing 2)
- CRB1 (crumbs cell polarity complex component 1)
- TEX10 (testis expressed 10)
- GABBR1 (gamma-aminobutyric acid type B receptor subunit 1)
- CCND2 (cyclin D2)
- ODR4 (odr-4 GPCR localization factor homolog)
- EPS8L1 (EPS8 signaling adaptor L1)
- TOR1AIP1 (torsin 1A interacting protein 1)
- ABCC6 (ATP binding cassette subfamily C member 6)
- ZZEF1 (zinc finger ZZ-type and EF-hand domain containing 1)
- ZPBP (zona pellucida binding protein)
- ASRGL1 (asparaginase and isoaspartyl peptidase 1)
- REEP4 (receptor accessory protein 4)
- ACTG1 (actin gamma 1)
- SMNDC1 (survival motor neuron domain containing 1)
- H2BC4 (H2B clustered histone 4)
- UBQLN2 (ubiquilin 2)
- GYS1 (glycogen synthase 1)
- HOMER2 (homer scaffold protein 2)
- APOE (apolipoprotein E)
- PHKB (phosphorylase kinase regulatory subunit beta)
- HNF4G (hepatocyte nuclear factor 4 gamma)
- CDK10 (cyclin dependent kinase 10)
- CFH (complement factor H)
- AURKA (aurora kinase A)
- GPR107 (G protein-coupled receptor 107)
- AOX1 (aldehyde oxidase 1)
- CAV2 (caveolin 2)
- CD44 (CD44 molecule (IN blood group))
- CBLL1 (Cbl proto-oncogene like 1)
- RAD50 (RAD50 double strand break repair protein)
- ARID5B (AT-rich interaction domain 5B)
- CYB561 (cytochrome b561)
- TCERG1 (transcription elongation regulator 1)
- CACNG4 (calcium voltage-gated channel auxiliary subunit gamma 4)
- HDAC6 (histone deacetylase 6)
- PPCDC (phosphopantothenoylcysteine decarboxylase)
- DCAF10 (DDB1 and CUL4 associated factor 10)
- ZSCAN12 (zinc finger and SCAN domain containing 12)
- RPL28 (ribosomal protein L28)
- ADCYAP1 (adenylate cyclase activating polypeptide 1)
- CCR9 (C-C motif chemokine receptor 9)
- ZP2 (zona pellucida glycoprotein 2)
- ALG12 (ALG12 alpha-1,6-mannosyltransferase)
- JUN (Jun proto-oncogene, AP-1 transcription factor subunit)
- CACNG5 (calcium voltage-gated channel auxiliary subunit gamma 5)
- DSG2 (desmoglein 2)
- DGCR11 (DiGeorge syndrome critical region gene 11)
- CYP51A1 (cytochrome P450 family 51 subfamily A member 1)
- CCDC59 (coiled-coil domain containing 59)
- EMC7 (ER membrane protein complex subunit 7)
- UBE2C (ubiquitin conjugating enzyme E2 C)
- CYLD (CYLD lysine 63 deubiquitinase)
- CLDN7 (claudin 7)
- DISC1 (DISC1 scaffold protein)
- MNAT1 (MNAT1 component of CDK activating kinase)
- MPC2 (mitochondrial pyruvate carrier 2)
- JPT2 (Jupiter microtubule associated homolog 2)
- ACTL8 (actin like 8)
- POLR1HASP (POLR1H antisense, pseudogene)
- RHOV (ras homolog family member V)
- MELK (maternal embryonic leucine zipper kinase)
- P4HA2 (prolyl 4-hydroxylase subunit alpha 2)
- BBX (BBX high mobility group box domain containing)
- ZNF93 (zinc finger protein 93)
- ARHGAP28 (Rho GTPase activating protein 28)
- ATP9B (ATPase phospholipid transporting 9B)
- CTF1 (cardiotrophin 1)
- CDH3 (cadherin 3)
- ASPN (asporin)
- LAP3 (leucine aminopeptidase 3)
- MAIP1 (matrix AAA peptidase interacting protein 1)
- RPAIN (RPA interacting protein)
- HSD17B11 (hydroxysteroid 17-beta dehydrogenase 11)
- CCND1 (cyclin D1)
- CCL25 (C-C motif chemokine ligand 25)
- ABR (ABR activator of RhoGEF and GTPase)
- C5 (complement C5)
- ZNHIT1 (zinc finger HIT-type containing 1)
- CEP104 (centrosomal protein 104)
- GAPDH (glyceraldehyde-3-phosphate dehydrogenase)
- HSP90B1 (heat shock protein 90 beta family member 1)
- SLC14A2 (solute carrier family 14 member 2)

Down-regulated or lower (62):
ABCC6 ABCC8 ADCY9 ADK ADRB3 AFF1 ALOX5AP ANO1 ANO2 ARMH3 ATP2B2 ATP6V0A2 ATP6V1C1 BID CD55 CDC42 CDK16 CDKN1A CENPM CMAS CMPK1 COL18A1 CPNE3 CTNNA1 CTTN
CYFIP1 CYLD CYP3A43 DNPH1 ENOPH1 ERN1 GORASP2 GZMK H2BC8 HBS1L HLA-DMA HMBS HNRNPL HRH3 HSPA13 ID4 IMPG1 ITPK1 KCNK7 LINC01565 MAP3K12 NQO2 NRF1 NRSN2 NRTN
NUP188 PLEKHH3 RAI14 SEC61A2 SLC25A16 SNTB2 SUGCT TALDO1 TANC2 ZNF821 ZNF83 ZSCAN2
